Organism: Homo sapiens
Source: Enrichr library LINCS L1000 Chem Pert
Set type: genes differentially expressed after treatment with a drug or compound
Resource: https://clue.io/

Up-regulated or higher (95):
- ABCC3 (ATP binding cassette subfamily C member 3)
- ACAA1 (acetyl-CoA acyltransferase 1)
- ACKR3 (atypical chemokine receptor 3)
- ACSF2 (acyl-CoA synthetase family member 2)
- ADIRF (adipogenesis regulatory factor)
- AKR1B10 (aldo-keto reductase family 1 member B10)
- AKR1C1 (aldo-keto reductase family 1 member C1)
- AKR1C2 (aldo-keto reductase family 1 member C2)
- AKR1C3 (aldo-keto reductase family 1 member C3)
- ALDH3A1 (aldehyde dehydrogenase 3 family member A1)
- ALDH3A2 (aldehyde dehydrogenase 3 family member A2)
- ALOX5AP (arachidonate 5-lipoxygenase activating protein)
- ANKRD10 (ankyrin repeat domain 10)
- ARHGEF3 (Rho guanine nucleotide exchange factor 3)
- ASMTL (acetylserotonin O-methyltransferase like)
- ATP2B1 (ATPase plasma membrane Ca2+ transporting 1)
- BAG3 (BAG cochaperone 3)
- BASP1 (brain abundant membrane attached signal protein 1)
- BCL6 (BCL6 transcription repressor)
- BHLHE41 (basic helix-loop-helix family member e41)
- C3 (complement C3)
- CBLB (Cbl proto-oncogene B)
- CCL5 (C-C motif chemokine ligand 5)
- CCND2 (cyclin D2)
- CLDN10 (claudin 10)
- CLU (clusterin)
- COXFA4L2 (cytochrome c oxidase hypoxia associated subunit FA4L2)
- CSTA (cystatin A)
- CTTN (cortactin)
- DDX21 (DExD-box helicase 21)
- DEFB1 (defensin beta 1)
- DHRS7 (dehydrogenase/reductase 7)
- DSP (desmoplakin)
- EFNB2 (ephrin B2)
- EMC3 (ER membrane protein complex subunit 3)
- FAH (fumarylacetoacetate hydrolase)
- FOLR1 (folate receptor alpha)
- G0S2 (G0/G1 switch 2)
- GAA (alpha glucosidase)
- GCLC (glutamate-cysteine ligase catalytic subunit)
- GJA1 (gap junction protein alpha 1)
- GOLGA8B (golgin A8 family member B)
- GPM6B (glycoprotein M6B)
- GSPT2 (G1 to S phase transition 2)
- H2AC6 (H2A clustered histone 6)
- H2BC12 (H2B clustered histone 12)
- H2BC12L (H2B clustered histone 12 like)
- H2BC21 (H2B clustered histone 21)
- H2BC5 (H2B clustered histone 5)
- H4C8 (H4 clustered histone 8)
- HBB (hemoglobin subunit beta)
- IDUA (alpha-L-iduronidase)
- IFI27 (interferon alpha inducible protein 27)
- KRT14 (keratin 14)
- KRT6A (keratin 6A)
- MAF (MAF bZIP transcription factor)
- MAP1B (microtubule associated protein 1B)
- ME1 (malic enzyme 1)
- MINDY1 (MINDY lysine 48 deubiquitinase 1)
- MLLT11 (MLLT11 transcription factor 7 cofactor)
- MMD (monocyte to macrophage differentiation associated)
- MMP10 (matrix metallopeptidase 10)
- MXRA5 (matrix remodeling associated 5)
- NACC2 (NACC family member 2)
- PDZK1IP1 (PDZK1 interacting protein 1)
- PHB1 (prohibitin 1)
- PI3 (peptidase inhibitor 3)
- PLVAP (plasmalemma vesicle associated protein)
- PPBP (pro-platelet basic protein)
- RARRES2 (retinoic acid receptor responder 2)
- RBKS (ribokinase)
- ROBO1 (roundabout guidance receptor 1)
- RPS4Y1 (ribosomal protein S4 Y-linked 1)
- RSL1D1 (ribosomal L1 domain containing 1)
- S100A2 (S100 calcium binding protein A2)
- SAMM50 (SAMM50 sorting and assembly machinery component)
- SEC31A (SEC31 homolog A, COPII component)
- SERPINB5 (serpin family B member 5)
- SERPINE2 (serpin family E member 2)
- SH3BP5 (SH3 domain binding protein 5)
- SNAI2 (snail family transcriptional repressor 2)
- SOX9 (SRY-box transcription factor 9)
- SP110 (SP110 nuclear body protein)
- SPATA20 (spermatogenesis associated 20)
- SPATS2L (spermatogenesis associated serine rich 2 like)
- SST (somatostatin)
- STN1 (STN1 subunit of CST complex)
- SYBU (syntabulin)
- TNFRSF10B (TNF receptor superfamily member 10b)
- TOB1 (transducer of ERBB2, 1)
- TPD52L1 (TPD52 like 1)
- TSC22D1 (TSC22 domain family member 1)
- UFM1 (ubiquitin fold modifier 1)
- ZMYM2 (zinc finger MYM-type containing 2)
- ZNF91 (zinc finger protein 91)

Down-regulated or lower (184):
ACAT2 ANP32B ANP32E APOBEC3B ASF1B ASPM ASRGL1 ATAD2 AURKA AURKB BARD1 BIRC5 BUB1 BUB1B CARHSP1 CBX3 CCN1 CCNA2 CCNB1 CCNB2 CCNF CDC20 CDC25A CDC25B CDC25C
CDC45 CDC6 CDCA3 CDCA4 CDCA8 CDK1 CDK2 CDKN2C CDKN3 CDT1 CENPA CENPE CENPF CENPM CENPN CENPU CEP55 CIT CKS1B CKS2 DBF4 DDX39A DEK DEPDC1 DHFR
DLC1 DLGAP5 DNMT1 DONSON DTL E2F8 ECT2 EFEMP1 EFHD1 ENPP2 ESPL1 EXO1 FAM111A FANCI FBXO5 FEN1 FOXM1 FUS GINS1 GINS2 GPNMB GPSM2 GTSE1 H2AX H2AZ1
H2AZ2 H4C3 HJURP HMG20B HMGB1 HMGB2 HMGB3 HMGN2 HMMR HSD17B11 HSD17B2 IGFBP5 JADE2 JUND KIF11 KIF14 KIF15 KIF18B KIF20A KIF23 KIF4A KIFC1 KLHDC3 KPNA2 LBR
LMNB1 LMNB2 MAD2L1 MAPK13 MCM10 MCM2 MCM3 MCM4 MCM5 MCM7 MELK MKI67 MYBL1 MYBL2 NCAPD2 NCAPG NCAPG2 NCAPH NDC80 NEIL3 NEK2 NEMP1 NETO2 NRGN NSD2
NUCKS1 NUSAP1 OIP5 PBK PCLAF PCNA PIMREG PKMYT1 PLK1 PLK4 POLE2 PRC1 PRIM1 PROM1 PSRC1 PTMA PTTG1 RACGAP1 RAD51 RAD51AP1 RCC1 RNASEH2A RRM1 RRM2 S100A6
SAP30 SFRP1 SHCBP1 SMC2 SMC4 SNRPB SPAG5 SPC25 SPDL1 STMN1 SYT1 TACC3 TFDP1 TK1 TMPO TMSB15A TOP2A TOR1A TPBG TPX2 TRIP13 TRMT5 TROAP TTK TUBB
TYMS UBE2C UBE2S UCP2 USP1 VRK1 WEE1 YKT6 ZWINT

Set: LJP006 BT20 24H-PHA-793887-3.33
